Organism: Homo sapiens
Source: Harmonizome dataset Tahoe Therapeutics Tahoe 100M Perturbation Atlas
Set type: drug perturbation
Association: gene-drug perturbation associations by differential expression of gene following drug perturbation
Measurement: gene expression by RNA-seq

Increased expression (100):
- AKAP12 (A-kinase anchoring protein 12)
- CD44 (CD44 molecule (IN blood group))
- CD55 (CD55 molecule (Cromer blood group))
- ELL2 (elongation factor for RNA polymerase II 2)
- SIPA1L1 (signal induced proliferation associated 1 like 1)
- ITGA2 (integrin subunit alpha 2)
- ZEB2 (zinc finger E-box binding homeobox 2)
- SMAD3 (SMAD family member 3)
- MAP4K4 (mitogen-activated protein kinase kinase kinase kinase 4)
- ARHGAP5 (Rho GTPase activating protein 5)
- PALM2AKAP2 (PALM2 and AKAP2 fusion)
- TGM2 (transglutaminase 2)
- ABTB2 (ankyrin repeat and BTB domain containing 2)
- EFNA5 (ephrin A5)
- NAMPT (nicotinamide phosphoribosyltransferase)
- NAV2 (neuron navigator 2)
- PITPNC1 (phosphatidylinositol transfer protein cytoplasmic 1)
- DOCK5 (dedicator of cytokinesis 5)
- FNDC3B (fibronectin type III domain containing 3B)
- STK38L (serine/threonine kinase 38 like)
- HIPK2 (homeodomain interacting protein kinase 2)
- HIF1A (hypoxia inducible factor 1 subunit alpha)
- LHFPL2 (LHFPL tetraspan subfamily member 2)
- NR3C1 (nuclear receptor subfamily 3 group C member 1)
- TFPI (tissue factor pathway inhibitor)
- PPFIBP1 (PPFIB scaffold protein 1)
- FAM13A (family with sequence similarity 13 member A)
- DCBLD2 (discoidin, CUB and LCCL domain containing 2)
- ADAMTS14 (ADAM metallopeptidase with thrombospondin type 1 motif 14)
- NTN4 (netrin 4)
- WWTR1 (WW domain containing transcription regulator 1)
- MAGI2 (membrane associated guanylate kinase, WW and PDZ domain containing 2)
- RPS6KA3 (ribosomal protein S6 kinase A3)
- ANKRD28 (ankyrin repeat domain 28)
- RFFL (ring finger and FYVE like domain containing E3 ubiquitin protein ligase)
- SIK3 (SIK family kinase 3)
- ADD3 (adducin 3)
- GFPT2 (glutamine--fructose-6-phosphate transaminase 2)
- PELI1 (pellino E3 ubiquitin protein ligase 1)
- BASP1 (brain abundant membrane attached signal protein 1)
- VEGFC (vascular endothelial growth factor C)
- BACE2 (beta-secretase 2)
- H1-0 (H1.0 linker histone)
- IL1R1 (interleukin 1 receptor type 1)
- HAS2 (hyaluronan synthase 2)
- ZBTB38 (zinc finger and BTB domain containing 38)
- CTNND1 (catenin delta 1)
- SPRED2 (sprouty related EVH1 domain containing 2)
- IRAK2 (interleukin 1 receptor associated kinase 2)
- FBXL13 (F-box and leucine rich repeat protein 13)
- MAST4 (microtubule associated serine/threonine kinase family member 4)
- DSCAM (DS cell adhesion molecule)
- TOP1 (DNA topoisomerase I)
- KLF6 (KLF transcription factor 6)
- RAD51B (RAD51 paralog B)
- RAP1B (RAP1B, member of RAS oncogene family)
- ZC3H12C (zinc finger CCCH-type containing 12C)
- AMPD3 (adenosine monophosphate deaminase 3)
- PFKP (phosphofructokinase, platelet)
- ERRFI1 (ERBB receptor feedback inhibitor 1)
- PRELID2 (PRELI domain containing 2)
- NRP1 (neuropilin 1)
- ESYT2 (extended synaptotagmin 2)
- GPAT3 (glycerol-3-phosphate acyltransferase 3)
- UBE2E1 (ubiquitin conjugating enzyme E2 E1)
- AHNAK (AHNAK nucleoprotein)
- PTPRM (protein tyrosine phosphatase receptor type M)
- TMCC3 (transmembrane and coiled-coil domain family 3)
- ZNRF1 (zinc and ring finger 1)
- PARP14 (poly(ADP-ribose) polymerase family member 14)
- ATP13A3 (ATPase 13A3)
- B4GALT5 (beta-1,4-galactosyltransferase 5)
- FHL2 (four and a half LIM domains 2)
- SERPINE1 (serpin family E member 1)
- TUT7 (terminal uridylyl transferase 7)
- PTBP3 (polypyrimidine tract binding protein 3)
- ANTXR2 (ANTXR cell adhesion molecule 2)
- PLOD2 (procollagen-lysine,2-oxoglutarate 5-dioxygenase 2)
- ABL2 (ABL proto-oncogene 2, non-receptor tyrosine kinase)
- NPC1 (NPC intracellular cholesterol transporter 1)
- RNF24 (ring finger protein 24)
- GPCPD1 (glycerophosphocholine phosphodiesterase 1)
- ARID5B (AT-rich interaction domain 5B)
- IL6ST (interleukin 6 cytokine family signal transducer)
- CA12 (carbonic anhydrase 12)
- KIAA1217 (KIAA1217)
- ATP2B1 (ATPase plasma membrane Ca2+ transporting 1)
- JMJD1C (jumonji domain containing 1C)
- FAM107B (family with sequence similarity 107 member B)
- CORO1C (coronin 1C)
- EPS8 (EGFR pathway substrate 8, signaling adaptor)
- ATP2B4 (ATPase plasma membrane Ca2+ transporting 4)
- CAMK2D (calcium/calmodulin dependent protein kinase II delta)
- DAB2 (DAB adaptor protein 2)
- EZR (ezrin)
- DPYSL3 (dihydropyrimidinase like 3)
- STAT3 (signal transducer and activator of transcription 3)
- FHIP1A (FHF complex subunit HOOK interacting protein 1A)
- HIVEP2 (HIVEP zinc finger 2)
- ARHGAP42 (Rho GTPase activating protein 42)

Decreased expression (100):
TMSB10, IGFBP3, CXCL8, GAPDH, FN1, SDK1, ITPR1, CDH13, P4HB, NRG1, CAMK1D, HSP90B1, VIM, AGAP1, SCD, VEGFA, PTGS2, GPC6, MEF2A, DPYD, FTL, PKM, LDHA, MTSS1, RBPJ,
GOLGA4, PHLDA1, MAML3, DLG1, HMGA1, POTEF, ERO1A, MRPS6, RPL35A, TFPI2, PSD3, ADAMTS6, PTMA, RABGEF1, EFCAB13, FBN1, EGR1, RPS6, SERPINE2, CYP51A1, LMAN1, DDIT3, RBMS3, PABPC1, GFPT1,
SLC5A3, RPLP1, CSGALNACT1, ENO2, RPS19, USP34, HMGCS1, TBC1D22A, CDK14, RPL23, PDIA3, RPS24, RPL31, S100A6, LOC112694756, BCAT1, VRK2, DNER, MECOM, BMPR2, NDRG1, NAV3, TTC3, DIAPH2, B2M,
RPS23, ZFP36L1, TMEM165, PCBP2, RPL37A, CYP1B1, EEF2, DENND1A, CALR, MSRB3, HSPA5, ARF4, ABCA6, RPL34, ANK3, TNS3, CDH2, EIF1, HSP90AB1, ATG7, SOD2, TRPS1, RPL32, IFI6, CUX1

Set: Bergenin_NCI-H1792
Bergenin perturbation in NCI-H1792 cell line (Tahoe Therapeutics)
